CPC016 ASC 24H-cyclopiazonic acid-10.0
Homo sapiens, Enrichr library LINCS L1000 Chem Pert

Set type: genes differentially expressed after treatment with a drug or compound
Resource: https://clue.io/

Up-regulated or higher (30):
- ABHD5 (abhydrolase domain containing 5, lysophosphatidic acid acyltransferase)
- ACHE (acetylcholinesterase (Yt blood group))
- AICDA (activation induced cytidine deaminase)
- AKIRIN2-AS1
- AKR1A1 (aldo-keto reductase family 1 member A1)
- ALDH3B1 (aldehyde dehydrogenase 3 family member B1)
- ASMTL (acetylserotonin O-methyltransferase like)
- ATRX (ATRX chromatin remodeler)
- BATF (basic leucine zipper ATF-like transcription factor)
- C5 (complement C5)
- CHCHD7 (coiled-coil-helix-coiled-coil-helix domain containing 7)
- CNDP2 (carnosine dipeptidase 2)
- CRYAB (crystallin alpha B)
- CSNK1G1 (casein kinase 1 gamma 1)
- DSG2 (desmoglein 2)
- DTNA (dystrobrevin alpha)
- EPN2 (epsin 2)
- ETF1 (eukaryotic translation termination factor 1)
- GADD45B (growth arrest and DNA damage inducible beta)
- H2BC8 (H2B clustered histone 8)
- HAVCR1 (hepatitis A virus cellular receptor 1)
- HEBP1 (heme binding protein 1)
- HLF (HLF transcription factor, PAR bZIP family member)
- LHCGR (luteinizing hormone/choriogonadotropin receptor)
- LPAR2 (lysophosphatidic acid receptor 2)
- MARCKS (myristoylated alanine rich protein kinase C substrate)
- NAV2 (neuron navigator 2)
- PGAM1 (phosphoglycerate mutase 1)
- PSMA7 (proteasome 20S subunit alpha 7)
- TPM1 (tropomyosin 1)

Down-regulated or lower (47):
ADRB3 CD68 COA1 BAD NR2F6 ITGA6 ADAMTS7 MYL9 BDH2 APEH BHLHE40 LSR LOC220594 NR0B2 NR0B1 ABCC6 ACTR5 ITPKC GFPT1 ILK ITGA5 ITGB3 ASGR2 DDX4 ST3GAL6
ATP5PO LPGAT1 CDK7 FKBP1A BOP1 TIMM17B ANXA11 ISYNA1 BPHL PMPCA CAV2 AKAP9 LOX DBI CYP2A6 ALOX5AP DYNC1LI2 ICAM3 SEC22B PRPF18 DRAM1 LAGE3
